Genes Up-Regulated In Mouse Microglia During Acute Immune Activation PMID26001565
Mus musculus, Enrichr library HDSigDB Mouse 2021

Study: PMID:26001565
Set type: gene signatures collected for Huntington's disease research
Resource: https://www.hdinhd.org/

Genes (827):
Csf2rb2, Rmp64, Ppm1g, Dhrsx, Dedd, Taf15, Ets2, Spint1, Ell2, Ebna1bp2, Bach1, Il1b, Spata2, Ccnl1, B4galt5, Atp6v0a1, Mex3c, Ccl5, Prpf3, Nup98, Wdr75, Nap1l1, Bmyc, Snx1, Diablo,
Wdr1, Gatm, Mrpl17, Per1, Cish, Slc25a3, Ttc19, Mrpl50, Crem, Ube2z, Nfe2l2, Sort1, Atf4, Ddhd1, Cdkn1a, Rbbp6, Mif4gd, Eif4a1, Dis3, Plk3, Tmbim1, Cnot7, Uspl1, Sbno2, Tesl2,
Eid1, Rpl22l1, Rbm12, Ccdc59, Srf, Dgka, Rraga, Usp2, Pak1ip1, Atg16l1, Tbc1d14, Ywhae, Snx10, Il17ra, Arhgap30, Cdc42ep2, Crk, Skil, Kcnab3, Eif4e, Lypla1, Tlr6, Rpl9, Actr1b, Rrp15,
Nmd3, Egr1, Tnip1, Ergic2, Ppp1r3b, Gripap1, Isg20l2, Kpna4, Znrf1, Lcp1, Lmnb2, Mbd2, Lrg1, Sphk1, Creb3l2, Sec24d, Zyx, Gcnt2, Fbxo34, Gna13, Thumpd1, Gbp11, Eloc, Denr, Casp4,
Rassf1, Gnb1, St3gal1, Ipo7, Nfkb1, Ifih1, Tmem88, Ing2, Stat1, Atad3a, Cdv3, Prelid3b, Riok3, Tbc1d8, Hspa5, Morf4l2, Hectd2, Fcer1g, Ptpn12, Pspc1, Pdcd10, Ccl3, Rfx1, Whr1, Rab3il1,
Socs3, Tcp1, Peg10, Tnfaip2, Scamp4, Seh1l, Adamtsl4, Vamp3, Nsmce1, Fanci, Coq10b, Eif3d, Capg, Jak3, Arnt, Gnl3, Flot2, Eif4ebp1, Ch25h, Zfp36, Pdyn, Scamp1, Lsm2, Nfya, Ugcg,
Slc1a3, Ptbp1, Slc35f5, Itga5, Map3k8, Sohlh1, Arih1, Lonrf1, Nfkbia, Cdk6, Myd88, Homer1, Pacsin2, Usp14, Il6, Vkorc1l1, Daxx, Rps6, Mrm3, Utp4, Ube2d3, Gtf2h1, Ddx42, Bcl3, Prdm1,
Rrs1, Gpr65, Tfrc, Smndc1, Cemip2, Nupr1, Fcgr2b, Ifrd1, Lgals8, Fbxo30, Nol12, Dst, Pnkp, Icam1, Slc31a1, Csnk1g3, Sec63, Lrrc8a, Wdr46, Syncrip, Slc3a2, Ggnbp2, Jmjd6, Akap12, Eid3,
Pno1, Dph2, Calu, Nup153, G3bp1, Myom1, Nsun4, Piga, Fas, Hip1, Lin7c, Matr3, Traf5, Ldha, Sptlc2, Adam9, Tuba1b, Epha1, Mcl1, Gnai3, Notch4, Cxcl10, Il1rn, Coro1c, Wdr74,
Cd86, Btg2, Rnf10, Yars2, Top1, Rnf4, Chd1, Eif5a, Midn, Igf2bp3, Map2k3, Sh3pxd2b, Pik3r5, Uxs1, Gpr84, Polr1e, Dusp8, Tspan13, Wdr4, Slc39a6, Nfyb, Cybb, Sp3, Atf5, Pgm2,
Chd4, Msn, Ddit4, Trip6, Kin, Zeb1, Cct8, Tram2, Rbm26, Prps1, Mapk11, Farsa, Slc24a1, Tiparp, Id2, Rps8, Snap23, Mrpl52, Cct3, Ptgs2, Alas1, Ube2f, Tnfaip8, Pten, Mapk6,
Slc35b3, Plaur, Agpat4, Osbpl9, Igf2r, Tbrg4, Bms1, Surf6, Nfkbib, Mrps18b, Timm17a, Hdac4, Rsad2, Ncoa5, Elovl5, Npm3, Sf3a1, Tcof1, P2ry6, Pom121, Vps26a, Traf6, Slc7a6os, Cbfb, Parl,
Nab1, Hsbp1, Kif2c, Chst7, Piwil2, Dnttip2, Atg4d, Trappc4, Tlr2, Fam91a1, Pik3r1, Rfk, Ptpn11, Brpf1, Eif5, Ddx50, Samsn1, Zbtb33, Ptpn2, Mlxip, Nol6, Slc15a3, Cct5, Parp14, Psme3,
Ddx21, Aak1, Cxcl9, Dcun1d4, Ceacam20, Pde4a, Ranbp2, Rabgef1, Tnfrsf1a, Ftsj3, Ddx19b, B4galt1, Gbp2b, Slc7a6, Prr14, Fkbp5, Pim3, Ltv1, Smad1, Cdc42ep3, Med7, Mybbp1a, Dctn4, Cd164, Nlrp3,
Ogfr, Asns, Tut7, Mcm4, Apoa2, Cdkn2d, Klhdc4, Gbp5, Pgs1, Tollip, Bzw1, Tsc22d2, Arl5b, Farsb, Cct6a, Psmc5, Batf, Slc2a1, Ddx39a, Hmgb3, Dnajc11, Ywhag, Nlrx1, Sertad1, Trak1,
Afap1l1, Phf13, Golph3, Apaf1, Rap1b, Tgm1, Lsm4, Cxcl3, Aftph, Slc2a3, Mafk, Ptges3, Rubcnl, Slc12a7, Rab27a, Anp32b, Timm10, Eif3g, Dusp12, Plekhm1, Hbegf, Klhl2, Arhgap22, Sar1a, Ildr1,
Pitpnb, Bcl7b, Cd83, C5ar1, Cd69, Tpr, Nadk, Rcan1, Hsp90aa1, Chac1, Galnt7, Litaf, Ranbp1, Snap29, Nrp2, Cept1, Usp9x, Armcx3, Cd274, Ssr2, Gtf2f1, Ccdc86, Diaph1, Magoh, Slamf1,
Stat2, Gpr18, Ensa, Pde4b, Hspa8, Zpr1, Rbpj, Bbx, Irs2, Tssc4, Errfi1, Sla, Cd52, Pum3, Rabggtb, Mmp14, Comp, Paf1, Rnps1, Tank, Ncf4, Cdc42se1, Birc3, B3gnt3, Eif2ak2,
Hspa4, Irf1, Rpl17, Clec2f, Abcf1, Pdgfa, Dusp16, Myo1c, Aff1, Azin1, Ctsl, Slc60a1, Psat1, Fbxo45, Stk38l, Rbbp7, Mrps7, Nip7, Pfkfb3, F3, Ppp1r11, Trim72, Cpeb2, Dpf2, Gca,
Hs3st3b1, Tcerg1, Kti12, Bcl2, Ppp4r1, Ncf1, Bnip2, Hspd1, Sntg2, Rrp9, Etf1, Nucleolin, Fbxo28, Clic4, Stk40, Pla2g4a, Ddx41, Tbc1d1, Vav1, Samd4b, Stat5a, Sqor, Snx12, Iws1, Rack1,
Ndel1, Phf23, Nrxn3, Sult1a1, Mmp13, Rpl30, Hspa9, Ccnd3, Rel, Dph3, Arid5a, C4b, Yy1, Ralgps1, Cst7, Gpr146, Pik3ap1, Cct4, Sdad1, Spacdr, Bcl6, Cert1, Rpl3, Dusp1, Ccnd2,
Timm23, Tnf, Cfl1, Magi1, Ppm1f, Slc11a2, Sema6b, Noct, St3gal4, Ap1g1, Efemp2, Rpain, Rpl39, Prpf38a, Tmpo, Fubp1, Zc3h12a, Csf1, Fnbp1l, Aqp7, Cebpb, Ncf2, Tmem63a, Set, Qtrt1,
Plekhg2, Rer1, Ergic1, Ppard, Malt1, Ap1b1, Eif2b4, Ippk, Klf7, Taf10, Lmnb1, E2f3, Slc30a4, Kcnab1, Khdc4, Tasor2, Flot1, Bcor, Lfng, Eef1g, Gadd45b, Nit2, Nfkbie, Ccdc134, Serbp1,
Ing5, Mphosph10, Arpc1b, Ric1, Zrsr2-ps1, Stat3, Cybrd1, Ppp4c, Tpp2, Tgm2, Tnip2, Slc30a7, Csnk1d, Ifi30, Ier5, Vezf1, Eed, Trat1, Slamf8, Spp1, Irf9, Ptpn1, Pa2g4, Dhx33, Vti1b,
Osm, Mocs1, Cxcl16, Tubb6, Upf1, Impdh2, Nras, Ccl7, Sh3bp2, Strap, Mtmr12, Wdr77, Rbms1, Noc4l, Ctnnbip1, Gnl2, Irf2, Tuba1a, Il15ra, Ripk1, Smg7, Notch1, Arih2, Rpl4, Prdm4,
Adora3, Copz2, Tirap, Cd14, Fzd7, Zfp36l1, Btg1, Rela, Hck, Nme2, Tinf2, Klf9, Sf3b3, Tpd52, Txnrd1, Anxa7, Eef1e1, Rnf40, Rab18, Gtf2a2, Myh9, Herpud1, Srgn, Npl, Lrp12,
Epop, Zc3h15, Rnpc3, Actr3, Cd74, Klf4, Mrto4, Macir, Cryba1, Fth1, Lrrc4, Tbl2, Rps15a, Hspa2, Slc15a2, Xbp1, Gpr35, Ccl4, Sav1, Prdx6, Sod2, Il4i1, Nuak2, Hdc, Srebf1,
Vapa, Ubp1, Rap2c, Ceacam18, Cd40, Ddx51, Bcl2l1, Abce1, Ifit2, Nup62, Rrn3, Hipk3, Marcksl1, Dab2, Nup160, Cpeb4, Med12, Kbtbd8, Ehbp1l1, Bmp2k, Slco4a1, Lbh, Rbm18, Kctd4, Cldn12,
Utp15, Rsl1d1, Slc49a4, Mvp, Tcf7l2, Gadd45a, Sec16a, Cd63, Jam3, Bag5, Tcf4, Tube1, Ifitm2, Ptprj, Wnk1, Ppp1r15b, Susd6, Ormdl2, Rspry1, Usp16, Slc38a2, Gem, Jak1, Ccl2, Phf6,
Idh3b, Gch1, Plagl2, Tsc22d3, Eif4a3l1, Nme1, Tmem185b, Vcam1, Mat2a, Arf6, Ccr5, Bmf, Rnf20, Imp4, Rnf24, Kif5a, Nfe2l1, Ccnl2, Adamts4, Bcl10, Aopep, Sap30, Ier3, Bysl, Nfkb2,
Tomm7, Heatr1, Snapc1, Trappc1, Egr2, Sdc4, Atp1a1, Eif6, Pvr, Slc35e1, Il1a, Donson, Sertad2, Adam12, Pogk, Zbp1, Lcp2, Ppme1, Gpatch4, Ubr5, Lysmd3, Rad52, Plek, Pmvk, Hsd17b7,
Usp21, Tlr7, Maff, Yme1l1, Klf10, Tmem154, Uck1, Tbc1d9b, Exosc3, Plscr1, Nol10, Kctd10, Gadd45g, Aebp2, Picalm, Wdr26, Slc25a25, Map3k6, Insig1, B4galt3, Vrk3, Socs4, Dhx15, Cd300lf, Tut1,
Tmod3, Slc12a9, Tpm4, Eef1b2, Ddx54, Atp8a1, Chsy1, Mapre1, Smc1a, Usp15, Wdr5, Snrpd1, Fbxl14, Galnt6, Gtpbp4, Stk17b, Becn1, Runx1, Ubtd1, Gpbp1, Dnaja2, Spag9, Pabpc1, Katna1, Slc7a1,
Rrbp1, Tbc1d22a
